# LJP007 HT29 24H-cabozantinib-10

Organism: Homo sapiens
Source: Enrichr library LINCS L1000 Chem Pert
Set type: genes differentially expressed after treatment with a drug or compound
Resource: https://clue.io/

Up-regulated or higher (94):
- MINDY1 (MINDY lysine 48 deubiquitinase 1)
- RSRP1 (arginine and serine rich protein 1)
- ORAI3 (ORAI calcium release-activated calcium modulator 3)
- MX2 (MX dynamin like GTPase 2)
- ANKRD10 (ankyrin repeat domain 10)
- TPP1 (tripeptidyl peptidase 1)
- CAPG (capping actin protein, gelsolin like)
- KBTBD11 (kelch repeat and BTB domain containing 11)
- SLC4A4 (solute carrier family 4 member 4)
- COMT (catechol-O-methyltransferase)
- C14orf132 (chromosome 14 open reading frame 132)
- SPOCK1 (SPARC (osteonectin), cwcv and kazal like domains proteoglycan 1)
- GRN (granulin precursor)
- QPRT (quinolinate phosphoribosyltransferase)
- YPEL5 (yippee like 5)
- BST2 (bone marrow stromal cell antigen 2)
- WIPI1 (WD repeat domain, phosphoinositide interacting 1)
- TUBA1A (tubulin alpha 1a)
- CTSA (cathepsin A)
- CD24 (CD24 molecule)
- IFITM1 (interferon induced transmembrane protein 1)
- FBXO11 (F-box protein 11)
- N4BP2L2 (NEDD4 binding protein 2 like 2)
- CBS (cystathionine beta-synthase)
- CCPG1 (cell cycle progression 1)
- ERBB2 (erb-b2 receptor tyrosine kinase 2)
- DEFB1 (defensin beta 1)
- BCL6 (BCL6 transcription repressor)
- GOLGA8A (golgin A8 family member A)
- SPATA20 (spermatogenesis associated 20)
- TOX3 (TOX high mobility group box family member 3)
- ERAP1 (endoplasmic reticulum aminopeptidase 1)
- AOC1 (amine oxidase copper containing 1)
- ATP9A (ATPase phospholipid transporting 9A)
- CTSG (cathepsin G)
- ISG15 (ISG15 ubiquitin like modifier)
- IFT20 (intraflagellar transport 20)
- AMACR (alpha-methylacyl-CoA racemase)
- SCAND1 (SCAN domain containing 1)
- ARMCX1 (armadillo repeat containing X-linked 1)
- BASP1 (brain abundant membrane attached signal protein 1)
- SLC2A10 (solute carrier family 2 member 10)
- TMC5 (transmembrane channel like 5)
- MAGED1 (MAGE family member D1)
- ANXA4 (annexin A4)
- NIPSNAP1 (nipsnap homolog 1)
- CASP7 (caspase 7)
- ACBD3 (acyl-CoA binding domain containing 3)
- MLPH (melanophilin)
- CITED2 (Cbp/p300 interacting transactivator with ED-rich tail 2)
- BZW2 (basic leucine zipper and W2 domains 2)
- VPS13C (vacuolar protein sorting 13 homolog C)
- AZU1 (azurocidin 1)
- NEAT1 (nuclear paraspeckle assembly transcript 1)
- SLC44A4 (solute carrier family 44 member 4)
- IDS (iduronate 2-sulfatase)
- IFI44L (interferon induced protein 44 like)
- GLRX (glutaredoxin)
- SYT17 (synaptotagmin 17)
- TSPO (translocator protein)
- TTC3 (tetratricopeptide repeat domain 3)
- SSR4 (signal sequence receptor subunit 4)
- SELE (selectin E)
- MVP (major vault protein)
- IFI6 (interferon alpha inducible protein 6)
- TRAPPC6A (trafficking protein particle complex subunit 6A)
- MUC5B (mucin 5B, oligomeric mucus/gel-forming)
- RAP1GAP (RAP1 GTPase activating protein)
- CCDC92 (coiled-coil domain containing 92)
- ERBB3 (erb-b2 receptor tyrosine kinase 3)
- CPNE1 (copine 1)
- PHYH (phytanoyl-CoA 2-hydroxylase)
- WDTC1 (WD and tetratricopeptide repeats 1)
- BTG1 (BTG anti-proliferation factor 1)
- FOXO4 (forkhead box O4)
- RBPMS (RNA binding protein, mRNA processing factor)
- SLC3A1 (solute carrier family 3 member 1)
- DNAJB2 (DnaJ heat shock protein family (Hsp40) member B2)
- VAT1 (vesicle amine transport 1)
- HEXIM1 (HEXIM P-TEFb complex subunit 1)
- PROM1 (prominin 1)
- IRS2 (insulin receptor substrate 2)
- RETREG1 (reticulophagy regulator 1)
- FCGBP (Fc gamma binding protein)
- SYNE2 (spectrin repeat containing nuclear envelope protein 2)
- AGR2 (anterior gradient 2, protein disulphide isomerase family member)
- CCNG2 (cyclin G2)
- NEU1 (neuraminidase 1)
- ALOX5AP (arachidonate 5-lipoxygenase activating protein)
- PBXIP1 (PBX homeobox interacting protein 1)
- UFM1 (ubiquitin fold modifier 1)
- CAPN3 (calpain 3)
- SGK1 (serum/glucocorticoid regulated kinase 1)
- SOX4 (SRY-box transcription factor 4)

Down-regulated or lower (65):
EFEMP1, HLA-DRA, CENPU, BIRC5, FST, TRIP13, PHLDA1, PHLDA2, RFC2, MFAP4, PAICS, VRK2, THBS1, NME1, FOSL1, LUM, HLA-DRB1, CDK1, MALL, COL6A2, HSPD1, EMP1, SOX9, GINS2, MAD2L1,
ID1, CTPS1, PNO1, TEX10, CSRP2, UBE2S, RDX, SFRP1, CASP10, SET, STC1, TNFRSF12A, MAGEA3, ODC1, PLAT, RPS11, ELK3, CTNNAL1, KLK6, UBA6, RHOBTB3, CAV1, ATAD2, MAGEA6, CDC42,
RFC3, PTS, IL13RA2, GLIPR1, HLA-DPA1, CCNA2, AUTS2, CDC20, MCM4, ADM, CD74, SLBP, CXCL8, UGT2B28, FKBP5
